Set: Fenofibrate-43 mg/kg in Corn Oil-Rat-Liver-0.25d
Species: Rattus norvegicus
Database: Enrichr library DrugMatrix
Set type: genes differentially expressed in rat or human cells and tissues after a compound
Resource: https://ntp.niehs.nih.gov/drugmatrix/

Up-regulated or higher (308):
Abcd3, Abhd6, Acaa1b, Acaa2, Acadl, Acadm, Acads, Acadvl, Acat1, Acly, Acox1, Acsl1, Acsl3, Acsl4, Acss2, Adh1c, Adrm1, Adtrp, Agpat2, Aig1, Ak4, Akr1d1, Akt2, Alas1, Aldh3a2,
Anapc5, Aox1, Ap3m1, Apeh, Aph1a, Apoc1, Apoe, Arf5, Atp1b3, Atp2b1, Atp5f1d, Atp6v1h, Atrn, Azgp1, Bsg, Btf3, Bud31, C4bpa, Cd63, Cd74, Cebpa, Cela1, Ces1c, Ces1e, Chkb,
Cideb, Clpx, Clu, Cmbl, Copb2, Cope, Copz1, Cox5a, Cox7a2l, Cox7b, Cpq, Cpt1a, Cpt2, Crat, Crot, Csad, Ctsd, Cuta, Cyp17a1, Cyp2e1, Dazap1, Ddc, Decr1, Degs1, Dexi,
Dhdds, Dmgdh, Dram2, Dus1l, Dynll1, Echs1, Eci3, Eef2, Ehhadh, Ei24, Eif2s2, Enc1, Enpp2, Ephx2, Fabp1, Fabp7, Fads1, Fads2, Fah, Fahd2a, Fasn, Fbp1, Fbxo21, Fcgrt, Furin,
G0s2, Gadd45a, Gamt, Gc, Gjb1, Gk, Glyr1, Got2, Grhpr, Grpel1, Gsta3, Gtf2b, Guk1, Gys2, Hacl1, Hadh, Hadhb, Hcfc1r1, Herpud1, Higd2a, Hipk2, Hmgcr, Hmgcs1, Hoga1, Hpn,
Hsd17b10, Hsd17b2, Hsd17b6, Hsd3b7, Hspa8, Iah1, Idi1, Igfbp3, Il6r, Immt, Itih4, Klf15, Klf9, Kynu, Lactb2, Lamtor1, Lamtor2, Lamtor4, Lcat, Ldha, Ldhal1, LOC120102456, LOC498277, Lrp1, Lrpap1,
Macrod1, Marchf6, Masp2, Mcrip2, Me1, Mfsd2a, Mgmt, Mlycd, Mrfap1, Mrnip, Mrps16, Msmo1, Mst1, Mtarc1, Mtch2, Mvd, Mvk, Myd88, Naxe, Ncln, Ndufa3, Ndufb10, Ndufb7, Ndufb8, Ndufs7,
Nedd4l, Nr0b2, Nr1h3, Nr1i2, Nudt7, Nupr1, Oplah, Optn, Orm1, P4hb, Pah, Park7, Pcyt2, Pdia3, Pdia4, Pdk1, Pdk2, Pdk4, Pemt, Pex11a, Pex14, Pex19, Pfkfb1, Pgam1, Pgls,
Pgrmc1, Pgrmc2, Pitpnb, Pkp4, Plau, Plbd1, Plbd2, Plekhb1, Plg, Pmvk, Pnpla2, Pon1, Ppcs, Ppdpf, Ppm1a, Ppp2ca, Ppp2r1b, Prdx4, Psmb3, Psmd3, Psmd4, Psmd6, Ptpa, Pttg1ip, Puf60,
Pxmp4, Rab11b, Rab5if, Rack1, Raly, Rapgef4, Rbm25l1, Rcl1, Rdh16, Retsat, RGD1565157, Rnf10, Rnf130, Rnps1, Rpl18, Rps10, Rps11, Rpsa, RT1-Da, Sar1b, Sc5d, Scarb1, Scp2, Sdf2l1, Serpina11,
Sigmar1, Slc16a1, Slc22a5, Slc22a7, Slc25a10, Slc25a20, Slc25a30, Slc25a33, Slc27a2, Slc34a2, Slc38a2, Slc3a2, Slc66a2, Slc6a13, Snw1, Sod1, Sorbs1, Sparc, Sqor, Srd5a1, St3gal6, Stap2, Stard10, Suclg1, Sult1e1,
Swi5, Taldo1, Tcp1, Tgm2, Timm13, Timm17b, Tm4sf4, Tmbim6, Tmem126a, Tmem135, Tmem14c, Tmem205, Tmem223, Tor3a, Tp53i13, Tprg1l, Tpt1, Trir, Tsku, Tuba1b, Txnip, Ubqln1, UGT1A6, Ugt2b15, Ung,
Upb1, Usp2, Vkorc1, Vnn1, Vtn, Vwf, Zfp189, Zfp354a

Down-regulated or lower (292):
Aadat, Abcb6, Abcc2, Abtb2, Acad8, Acp3, Adora3, Adra2b, Agxt2, Ahcy, Akap4, Akr1a1, Akr1c14, Akr7a3, Alb, Alcam, Aldh6a1, Amacr, Ang, Ankrd13c, Ankrd46, Anp32a, Apcs, Apoa1, Apoa2,
Apoa5, Arap1, Arf4, Arhgef19, As3mt, Asic3, Tat, Atosa, Atp5f1a, Atp5f1c, Atp5mc1, Atp5mf, Atp5pb, Atp6ap2, Avpr1a, Baat, Bach1, Banf1, Btg2, C2, C3, C4bpb, Ca3, Capn15, Carhsp1,
Ccdc12, Ccl22, Ccs, Cd14, Cdc50a, Cdh1, Cdo1, Cept1, Chst10, Cisd1, Cldn3, Clp1, Cpeb4, Cpne3, Creg1, Cth, Cul3, Cxxc5, Cyb5a, Cycs, Cyp1a2, Cyp2c11, Cyp2c22, Cyp2c6, Cyp2f4,
Cyp3a18, Cyp3a23-3a1, Cyp7a1, Dapk1, Ddx6, Depp1, Dgat2, Dhrs1, Dhtkd1, Dlc1, Dnajc3, Dnpep, Dusp2, Dusp7, Ece1, Echdc2, Eef1b2, Egfr, Erlin1, F5, Faap24, Fam162a, Fmo1, Fn3k, Fndc3a,
Fth1, G6pc1, Gbe1, Gclm, Ghdc, Gldc, Glod5, Glul, Gnmt, Gnpnat1, Gsta2, Gstm1, Gstt3, Gucy1b2, Haao, Hao2, Havcr1, Hmga2, Hnrnpk, Hp, Hrg, Hrk, HSD3B, Hspb3, Hspe1,
Ibsp, Icam1, Id2, Ier2, Itpa, Ivns1abp, Jade1, Kank1, Kat2b, Katnbl1, Kcna2, Pnp, Klkb1, Kmt2b, Lhfpl3, Llph-ps1, Lman1, LOC120101643, LOC679725, Ltap1, Mag, Manf, Maob, Mat1a, Mat2b,
Mdh2, Med1, Mgat3, Mgat4b, Mgst1, Mif, Mmp2, Mpc1, Mrpl28, Mrps5, Mtarc2, Mxd4, Naxd, Ndufb11, Ndufs2, Net1, Nfe2l2, Nipsnap1, Nipsnap3a, Nlgn2, Nlrp6, Nme2, Npc2, Nptxr, Nr3c1,
Nrbp2, Nrep, Nsdhl, Nt5e, Numb, Oaf, Osgin1, Ostf1, Pabir1, Pck1, Pcmtd2, Pdia5, Pecr, Peli1, Perp, Pfdn5, Pgap6, Phb2, Pigr, Pip5k1c, Pklr, Plpp3, Pnrc1, Pon2, Popdc2,
Ppa1, Ppm1f, Ppp1r3c, Ppp4r3a, Prdx1, Prodh1, Prodh2, Prpsap2, Psma5, Psme1, Pth2r, Pts, Rai14, Ran, Rbp1, Rdh10, Rdh7, RGD1561181, Rida, Rnase4, Rpl10, Rpl12, Rpl23, Rpl35a, Rpl6,
Rps15, Rps17, Rps19, Rps20, Rps3a, Rps8, Rrp7a, Scn4a, Sdhb, Sec22b, Selenof, Selenop, Selenow, Serpina10, Serpina3c, Serpina3m, Serpina3n, Serping1, Serpini2, Sert1, Shmt2, Slc10a1, Slc19a2, Slc22a18, Slc25a25,
Slc37a4, Slco2b1, Smad5, Spon2, Spp2, Stac3, Stt3b, Sub1, Sult1a1, SULT1C1, Sult2a1, Tacr1, Tbce, Tgoln2, Tln2, Tmed10, Tmed2, Tmed7, Tmed9, Tmem176a, Tmem50a, Tnf, Trappc13, Trnt1, Tspan12,
Tst, Txn1, Ugdh, Ugp2, Uqcrh, Urod, Usp18, Usp3, Usp33, Vegfa, Vmp1, Vps51, Wdr13, Zfand6, Zfhx4, Zfp36l1, Zfyve21
